CPC017 SKB 24H-jnj 16259685-10.0
Homo sapiens, Enrichr library LINCS L1000 Chem Pert

Set type: genes differentially expressed after treatment with a drug or compound
Resource: https://clue.io/

Up-regulated or higher (79):
- MYBL2 (MYB proto-oncogene like 2)
- SERPINB3 (serpin family B member 3)
- SOD2 (superoxide dismutase 2)
- MMP1 (matrix metallopeptidase 1)
- PODXL (podocalyxin like)
- SLC30A10 (solute carrier family 30 member 10)
- GINS3 (GINS complex subunit 3)
- WSB1 (WD repeat and SOCS box containing 1)
- PPIA (peptidylprolyl isomerase A)
- NUFIP1 (nuclear FMR1 interacting protein 1)
- BCAR3 (BCAR3 adaptor protein, NSP family member)
- GALR2 (galanin receptor 2)
- HBB (hemoglobin subunit beta)
- PTPN21 (protein tyrosine phosphatase non-receptor type 21)
- PPP6R1 (protein phosphatase 6 regulatory subunit 1)
- PLSCR2 (phospholipid scramblase 2)
- BCKDHB (branched chain keto acid dehydrogenase E1 subunit beta)
- SQLE (squalene epoxidase)
- IFNGR1 (interferon gamma receptor 1)
- CALHM2 (calcium homeostasis modulator family member 2)
- PLXNB1 (plexin B1)
- ARHGEF10 (Rho guanine nucleotide exchange factor 10)
- RPL18 (ribosomal protein L18)
- SRPK3 (SRSF protein kinase 3)
- PLVAP (plasmalemma vesicle associated protein)
- ACKR4 (atypical chemokine receptor 4)
- PLS3 (plastin 3)
- FOXJ3 (forkhead box J3)
- MEAK7 (MTOR associated protein MEAK7)
- CLN8 (CLN8 transmembrane ER and ERGIC protein)
- PRX (periaxin)
- SYTL2 (synaptotagmin like 2)
- NEU2 (neuraminidase 2)
- PID1 (phosphotyrosine interaction domain containing 1)
- RFPL2 (ret finger protein like 2)
- SLC29A1 (solute carrier family 29 member 1 (Augustine blood group))
- RFX1 (regulatory factor X1)
- KCTD14 (potassium channel tetramerization domain containing 14)
- RNASEH2A (ribonuclease H2 subunit A)
- ERG28 (ergosterol biosynthesis 28 homolog)
- NOP14-AS1 (NOP14 antisense RNA 1)
- PLP1 (proteolipid protein 1)
- EXT1 (exostosin glycosyltransferase 1)
- ACSF2 (acyl-CoA synthetase family member 2)
- HAVCR1 (hepatitis A virus cellular receptor 1)
- CCNF (cyclin F)
- RIMS2 (regulating synaptic membrane exocytosis 2)
- SLC38A7 (solute carrier family 38 member 7)
- ITIH3 (inter-alpha-trypsin inhibitor heavy chain 3)
- SLC38A6 (solute carrier family 38 member 6)
- SSTR3 (somatostatin receptor 3)
- SNAPC3 (small nuclear RNA activating complex polypeptide 3)
- ERC2 (ELKS/RAB6-interacting/CAST family member 2)
- CEP72 (centrosomal protein 72)
- SRC (SRC proto-oncogene, non-receptor tyrosine kinase)
- SLC35E2A (solute carrier family 35 member E2A (pseudogene))
- KCNF1 (potassium voltage-gated channel modifier subfamily F member 1)
- EIF4E (eukaryotic translation initiation factor 4E)
- SPPL2B (signal peptide peptidase like 2B)
- PATJ (PATJ crumbs cell polarity complex component)
- IKZF1 (IKAROS family zinc finger 1)
- GAPVD1 (GTPase activating protein and VPS9 domains 1)
- PLXDC1 (plexin domain containing 1)
- ZKSCAN5 (zinc finger with KRAB and SCAN domains 5)
- SPINK2 (serine peptidase inhibitor Kazal type 2)
- DTNA (dystrobrevin alpha)
- POLR3F (RNA polymerase III subunit F)
- POP5 (POP5 ribonuclease P/MRP subunit)
- ARHGAP28 (Rho GTPase activating protein 28)
- PLXNA1 (plexin A1)
- ART3 (ADP-ribosyltransferase 3 (inactive))
- SLC3A2 (solute carrier family 3 member 2)
- CDKN1C (cyclin dependent kinase inhibitor 1C)
- IDUA (alpha-L-iduronidase)
- ATXN2L (ataxin 2 like)
- ARHGAP33 (Rho GTPase activating protein 33)
- SLC22A1 (solute carrier family 22 member 1)
- PDS5A (PDS5 cohesin associated factor A)
- DAXX (death domain associated protein)

Down-regulated or lower (90):
- FAM13A (family with sequence similarity 13 member A)
- QTGAL (queuosine-tRNA galactosyltransferase)
- ARID4B (AT-rich interaction domain 4B)
- B4GALT1 (beta-1,4-galactosyltransferase 1)
- TSC22D3 (TSC22 domain family member 3)
- ZNHIT2 (zinc finger HIT-type containing 2)
- NRF1 (nuclear respiratory factor 1)
- CPS1-IT1 (CPS1 intronic transcript 1)
- IKBKE (inhibitor of nuclear factor kappa B kinase subunit epsilon)
- EHMT1 (euchromatic histone lysine methyltransferase 1)
- PLK1 (polo like kinase 1)
- FAM234B (family with sequence similarity 234 member B)
- RARB (retinoic acid receptor beta)
- POP4 (POP4 ribonuclease P/MRP subunit)
- PMPCA (peptidase, mitochondrial processing subunit alpha)
- ABCA4 (ATP binding cassette subfamily A member 4)
- ARHGEF9 (Cdc42 guanine nucleotide exchange factor 9)
- ZNF783 (zinc finger protein 783)
- EPS8 (EGFR pathway substrate 8, signaling adaptor)
- HADHA (hydroxyacyl-CoA dehydrogenase trifunctional multienzyme complex subunit alpha)
- HMBS (hydroxymethylbilane synthase)
- ZNHIT3 (zinc finger HIT-type containing 3)
- ACAN (aggrecan)
- HEPH (hephaestin)
- OGT (O-linked N-acetylglucosamine (GlcNAc) transferase)
- ASGR2 (asialoglycoprotein receptor 2)
- BMP3 (bone morphogenetic protein 3)
- CHD7 (chromodomain helicase DNA binding protein 7)
- BRCA2 (BRCA2 DNA repair associated)
- APOC4 (apolipoprotein C4)
- RBM6 (RNA binding motif protein 6)
- KNG1 (kininogen 1)
- DDX27 (DEAD-box helicase 27)
- UFM1 (ubiquitin fold modifier 1)
- CHRNG (cholinergic receptor nicotinic gamma subunit)
- EPB41L2 (erythrocyte membrane protein band 4.1 like 2)
- APOOL (apolipoprotein O like)
- GYS1 (glycogen synthase 1)
- CPS1 (carbamoyl-phosphate synthase 1)
- ZNF79 (zinc finger protein 79)
- USP1 (ubiquitin specific peptidase 1)
- DYRK2 (dual specificity tyrosine phosphorylation regulated kinase 2)
- HCG4 (HLA complex group 4)
- APOE (apolipoprotein E)
- ADSS2 (adenylosuccinate synthase 2)
- CCL5 (C-C motif chemokine ligand 5)
- NR0B1 (nuclear receptor subfamily 0 group B member 1)
- C6orf62 (chromosome 6 open reading frame 62)
- KLK13 (kallikrein related peptidase 13)
- ARPC4 (actin related protein 2/3 complex subunit 4)
- FUBP1 (far upstream element binding protein 1)
- ADGRE5 (adhesion G protein-coupled receptor E5)
- ESR1 (estrogen receptor 1)
- CRIPT (CXXC repeat containing interactor of PDZ3 domain)
- PMP22 (peripheral myelin protein 22)
- BLVRA (biliverdin reductase A)
- FDFT1 (farnesyl-diphosphate farnesyltransferase 1)
- PNLIPRP2 (pancreatic lipase related protein 2 (gene/pseudogene))
- TOMM70 (translocase of outer mitochondrial membrane 70)
- CDHR1 (cadherin related family member 1)
- CGREF1 (cell growth regulator with EF-hand domain 1)
- RAB27A (RAB27A, member RAS oncogene family)
- KCND3 (potassium voltage-gated channel subfamily D member 3)
- OR10J1 (olfactory receptor family 10 subfamily J member 1)
- RBM15B (RNA binding motif protein 15B)
- TPD52L2 (TPD52 like 2)
- ADCY2 (adenylate cyclase 2)
- EXTL1 (exostosin like glycosyltransferase 1)
- NFE2L2 (NFE2 like bZIP transcription factor 2)
- ACAP1 (ArfGAP with coiled-coil, ankyrin repeat and PH domains 1)
- CALCB (calcitonin related polypeptide beta)
- ASH1L (ASH1 like histone lysine methyltransferase)
- APOC2 (apolipoprotein C2)
- LAMA3 (laminin subunit alpha 3)
- NPBWR2 (neuropeptides B and W receptor 2)
- BIN1 (bridging integrator 1)
- ATP9A (ATPase phospholipid transporting 9A)
- RACK1 (receptor for activated C kinase 1)
- NR2F6 (nuclear receptor subfamily 2 group F member 6)
- CACNB1 (calcium voltage-gated channel auxiliary subunit beta 1)
- DBP (D-box binding PAR bZIP transcription factor)
- ZNHIT6 (zinc finger HIT-type containing 6)
- ERLIN1 (ER lipid raft associated 1)
- FMO2 (flavin containing dimethylaniline monoxygenase 2)
- MNAT1 (MNAT1 component of CDK activating kinase)
- BRD4 (bromodomain containing 4)
- NUP133 (nucleoporin 133)
- ST3GAL6 (ST3 beta-galactoside alpha-2,3-sialyltransferase 6)
- ACTG1 (actin gamma 1)
- PGRMC1 (progesterone receptor membrane component 1)
